Organism: Homo sapiens
Source: Enrichr library LINCS L1000 Chem Pert
Set type: genes differentially expressed after treatment with a drug or compound
Resource: https://clue.io/

Up-regulated or higher (151):
AASS, ABCA4, ACTG1, ADCYAP1, ADH5, AK2, AKAP8L, AKR1C3, ALDH18A1, ALDH3A2, ALDOB, AMT, AMZ2, ANK1, ANO2, AP2S1, APEH, APPBP2, ASMTL, ASRGL1, ATG4B, BATF, BDH2, BDKRB2, BNIP3,
BSPRY, BTD, C11ORF48, C2CD5, CA14, CALM3, CAPRIN1, CASP1, CASP5, CCL25, CDHR1, CDK16, CEACAM7, CEP72, CLEC16A, COL10A1, COL1A1, COL4A3, CPD, CRY2, CYLD, CYP2W1, DBH, DCAF10, DERA,
DICER1, DKFZP434A062, DLEC1, DMP1, DMWD, DPT, DSG2, DUSP5, DVL1, DYNC2LI1, EDA, EDA2R, EDDM3B, EML3, EPOR, ERCC2, ERG, ERLIN1, GHR, GLO1, GOLGB1, GRK6, GRN, GTPBP1, GTSE1,
GULP1, HFE, HGD, HINT1, HIPK3, HMOX1, HNF4G, HNRNPA3, HOMER2, HSP90B1, HSPA1L, HSPH1, IBTK, IER3IP1, IFNGR1, IL22RA1, ITGA2B, ITPR1, JUN, KAT7, KCNF1, KDM4A, KIF15, KIF18B, KIFC3,
LAP3, MAB21L1, MARS1, MELK, NEMP1, NKAPD1, NOTCH1, NPEPL1, NPM1, NPM3, NREP, NRG1, OGDH, OR10H2, PAX4, PAX8, PDE4A, PHGDH, PKLR, PLCE1, POU5F1P4, PPCDC, PRDX6, PRKCI, PTK2B,
PTMA, PTPN21, PTPN22, PTPRC, RBM15B, REEP4, REG1CP, RHO, RPA1, RREB1, SLC27A3, SMC1A, SMYD3, SORBS3, ST18, SUB1, SYNGR3, TAF4, TEX15, TGM2, TLCD3A, UBE3B, XK, YIPF1, ZBTB3,
ZNF586

Down-regulated or lower (131):
- COPB2 (coat protein complex I subunit beta 2)
- BCAT1 (branched chain amino acid transaminase 1)
- HAND2 (heart and neural crest derivatives expressed 2)
- KLHDC8A (kelch domain containing 8A)
- ARAP2 (ArfGAP with RhoGAP domain, ankyrin repeat and PH domain 2)
- CBFB (core-binding factor subunit beta)
- PLS1 (plastin 1)
- ART3 (ADP-ribosyltransferase 3 (inactive))
- RSU1 (Ras suppressor protein 1)
- SEC61A2 (SEC61 translocon subunit alpha 2)
- CHN2 (chimerin 2)
- ANKRD26 (ankyrin repeat domain 26)
- DTNB (dystrobrevin beta)
- CHD2 (chromodomain helicase DNA binding protein 2)
- FOXG1 (forkhead box G1)
- EGFR (epidermal growth factor receptor)
- FOXK2 (forkhead box K2)
- PLCB3 (phospholipase C beta 3)
- REEP5 (receptor accessory protein 5)
- CLEC1B (C-type lectin domain family 1 member B)
- CCDC144A (coiled-coil domain containing 144A)
- ANAPC5 (anaphase promoting complex subunit 5)
- WASHC3 (WASH complex subunit 3)
- RECK (reversion inducing cysteine rich protein with kazal motifs)
- PKIG (cAMP-dependent protein kinase inhibitor gamma)
- ARMH3 (armadillo like helical domain containing 3)
- DDB2 (damage specific DNA binding protein 2)
- HPN (hepsin)
- GBE1 (1,4-alpha-glucan branching enzyme 1)
- ATP6V0C (ATPase H+ transporting V0 subunit c)
- ABHD14A (abhydrolase domain containing 14A)
- CASP2 (caspase 2)
- CNOT4 (CCR4-NOT transcription complex subunit 4)
- IFT122 (intraflagellar transport 122)
- AIMP2 (aminoacyl tRNA synthetase complex interacting multifunctional protein 2)
- EPRS1 (glutamyl-prolyl-tRNA synthetase 1)
- UFM1 (ubiquitin fold modifier 1)
- BAHD1 (bromo adjacent homology domain containing 1)
- DENND3 (DENN domain containing 3)
- CLUL1 (clusterin like 1)
- C2CD2 (C2 calcium dependent domain containing 2)
- HS3ST1 (heparan sulfate-glucosamine 3-sulfotransferase 1)
- SMNDC1 (survival motor neuron domain containing 1)
- CPA2 (carboxypeptidase A2)
- IL16 (interleukin 16)
- CYP1A2 (cytochrome P450 family 1 subfamily A member 2)
- ADO (2-aminoethanethiol dioxygenase)
- LYRM1 (LYR motif containing 1)
- SNTB2 (syntrophin beta 2)
- FBN2 (fibrillin 2)
- DDR1 (discoidin domain receptor tyrosine kinase 1)
- CTSF (cathepsin F)
- FN1 (fibronectin 1)
- DDX3X (DEAD-box helicase 3 X-linked)
- BAD (BCL2 associated agonist of cell death)
- HK3 (hexokinase 3)
- ALOXE3 (arachidonate epidermal lipoxygenase 3)
- HNRNPH2 (heterogeneous nuclear ribonucleoprotein H2)
- AASDHPPT (aminoadipate-semialdehyde dehydrogenase-phosphopantetheinyl transferase)
- ACAT1 (acetyl-CoA acetyltransferase 1)
- ELK4 (ETS transcription factor ELK4)
- DSP (desmoplakin)
- MIF (macrophage migration inhibitory factor)
- HLA-DRB6 (major histocompatibility complex, class II, DR beta 6 (pseudogene))
- CLSPN (claspin)
- IFNA2 (interferon alpha 2)
- NUS1P3 (NUS1 pseudogene 3)
- BCLAF1 (BCL2 associated transcription factor 1)
- FGFR3 (fibroblast growth factor receptor 3)
- CBX8 (chromobox 8)
- DLK2 (delta like non-canonical Notch ligand 2)
- CASP3 (caspase 3)
- GPR135 (G protein-coupled receptor 135)
- ELP5 (elongator acetyltransferase complex subunit 5)
- CSH1 (chorionic somatomammotropin hormone 1)
- SLC75A1 (solute carrier family 75 member 1)
- APOBEC3A (apolipoprotein B mRNA editing enzyme catalytic subunit 3A)
- GTPBP3 (GTP binding protein 3, mitochondrial)
- GNG12 (G protein subunit gamma 12)
- AFM (afamin)
- EIF1AX (eukaryotic translation initiation factor 1A X-linked)
- SESN1 (sestrin 1)
- CHL1 (cell adhesion molecule L1 like)
- H4C4 (H4 clustered histone 4)
- NPEPL1 (aminopeptidase like 1)
- DNAH3 (dynein axonemal heavy chain 3)
- BBLN (bublin coiled coil protein)
- LPGAT1 (lysophosphatidylglycerol acyltransferase 1)
- CHD3 (chromodomain helicase DNA binding protein 3)
- PLEKHH3 (pleckstrin homology, MyTH4 and FERM domain containing H3)
- ATIC (5-aminoimidazole-4-carboxamide ribonucleotide formyltransferase/IMP cyclohydrolase)
- ADAR (adenosine deaminase RNA specific)
- AKT1 (AKT serine/threonine kinase 1)
- FOXD2 (forkhead box D2)
- CD84 (CD84 molecule)
- BUB1 (BUB1 mitotic checkpoint serine/threonine kinase)
- GNAI3 (G protein subunit alpha i3)
- EIF3G (eukaryotic translation initiation factor 3 subunit G)
- AGPAT1 (1-acylglycerol-3-phosphate O-acyltransferase 1)
- MAPKAPK2 (MAPK activated protein kinase 2)
- CSNK1G1 (casein kinase 1 gamma 1)
- ARIH2 (ariadne RBR E3 ubiquitin protein ligase 2)
- OXCT1 (3-oxoacid CoA-transferase 1)
- ABHD11 (abhydrolase domain containing 11)
- CIB2 (calcium and integrin binding family member 2)
- STAT5B (signal transducer and activator of transcription 5B)
- ACO2 (aconitase 2)
- PAK4 (p21 (RAC1) activated kinase 4)
- GTF2E2 (general transcription factor IIE subunit 2)
- PLAAT1 (phospholipase A and acyltransferase 1)
- DUSP7 (dual specificity phosphatase 7)
- PIN1 (peptidylprolyl cis/trans isomerase, NIMA-interacting 1)
- BLNK (B cell linker)
- NUP210 (nucleoporin 210)
- NIBAN1 (niban apoptosis regulator 1)
- CALM1 (calmodulin 1)
- PTK2 (protein tyrosine kinase 2)
- CTNNA1 (catenin alpha 1)
- PGM5 (phosphoglucomutase 5)
- TMEM97 (transmembrane protein 97)
- APOBEC3B (apolipoprotein B mRNA editing enzyme catalytic subunit 3B)
- KCNJ13 (potassium inwardly rectifying channel subfamily J member 13)
- GPR161 (G protein-coupled receptor 161)
- NRIP1 (nuclear receptor interacting protein 1)
- ALDOA (aldolase, fructose-bisphosphate A)
- COX7C (cytochrome c oxidase subunit 7C)
- AURKA (aurora kinase A)
- BTRC (beta-transducin repeat containing E3 ubiquitin protein ligase)
- QTMAN (queuosine-tRNA mannosyltransferase)
- BBS4 (Bardet-Biedl syndrome 4)
- TMCO1 (transmembrane and coiled-coil domains 1)

Gene list: CPC007 VCAP 6H-k784-3131-10.0
